Organism: Homo sapiens
Source: Enrichr library LINCS L1000 Chem Pert
Set type: genes differentially expressed after treatment with a drug or compound
Resource: https://clue.io/

Up-regulated or higher (82):
- ACAA2 (acetyl-CoA acyltransferase 2)
- ADRA1A (adrenoceptor alpha 1A)
- AFF1 (ALF transcription elongation factor 1)
- ANKRD10 (ankyrin repeat domain 10)
- ANKRD36BP2 (ankyrin repeat domain 36B pseudogene 2)
- AP2S1 (adaptor related protein complex 2 subunit sigma 1)
- APBA1 (amyloid beta precursor protein binding family A member 1)
- APMAP (adipocyte plasma membrane associated protein)
- ARHGAP33 (Rho GTPase activating protein 33)
- ARHGAP35 (Rho GTPase activating protein 35)
- ARIH1 (ariadne RBR E3 ubiquitin protein ligase 1)
- ARSD (arylsulfatase D)
- ATP5MJ (ATP synthase membrane subunit j)
- ATXN1 (ataxin 1)
- AURKA (aurora kinase A)
- AVEN (apoptosis and caspase activation inhibitor)
- BMP10 (bone morphogenetic protein 10)
- C11orf71 (chromosome 11 open reading frame 71)
- C1orf35 (chromosome 1 open reading frame 35)
- C6orf62 (chromosome 6 open reading frame 62)
- CACNA1I (calcium voltage-gated channel subunit alpha1 I)
- CASP1 (caspase 1)
- CCDC59 (coiled-coil domain containing 59)
- CD44 (CD44 molecule (IN blood group))
- CDC14B (cell division cycle 14B)
- CHD8 (chromodomain helicase DNA binding protein 8)
- CLEC16A (C-type lectin domain containing 16A)
- CLIP1 (CAP-Gly domain containing linker protein 1)
- CNOT8 (CCR4-NOT transcription complex subunit 8)
- COPZ1 (coat protein complex I subunit zeta 1)
- COPZ2 (coat protein complex I subunit zeta 2)
- CORO1A (coronin 1A)
- DDX19A (DEAD-box helicase 19A)
- DICER1 (dicer 1, ribonuclease III)
- DMWD (DM1 locus, WD repeat containing)
- EN1 (engrailed homeobox 1)
- ENPP1 (ectonucleotide pyrophosphatase/phosphodiesterase 1)
- EPOR (erythropoietin receptor)
- FOXC2 (forkhead box C2)
- GH1 (growth hormone 1)
- GJB3 (gap junction protein beta 3)
- HLA-DRA (major histocompatibility complex, class II, DR alpha)
- HOMER2 (homer scaffold protein 2)
- HSP90B1 (heat shock protein 90 beta family member 1)
- HSPH1 (heat shock protein family H (Hsp110) member 1)
- HTR5A (5-hydroxytryptamine receptor 5A)
- ID4 (inhibitor of DNA binding 4)
- IGHM (immunoglobulin heavy constant mu)
- IL16 (interleukin 16)
- ITGA2B (integrin subunit alpha 2b)
- KIF18B (kinesin family member 18B)
- KRT31 (keratin 31)
- LAMB4 (laminin subunit beta 4)
- LOC145678
- MBNL1 (muscleblind like splicing regulator 1)
- MELK (maternal embryonic leucine zipper kinase)
- MLLT11 (MLLT11 transcription factor 7 cofactor)
- NABP1 (nucleic acid binding protein 1)
- NPAS2 (neuronal PAS domain protein 2)
- NPR1 (natriuretic peptide receptor 1)
- NPTN (neuroplastin)
- NR0B1 (nuclear receptor subfamily 0 group B member 1)
- NR0B2 (nuclear receptor subfamily 0 group B member 2)
- PAX8 (paired box 8)
- POLG2 (DNA polymerase gamma 2, accessory subunit)
- PRCP (prolylcarboxypeptidase)
- PRDM5 (PR/SET domain 5)
- PTK2B (protein tyrosine kinase 2 beta)
- RREB1 (ras responsive element binding protein 1)
- SLC14A2 (solute carrier family 14 member 2)
- SLC26A1 (solute carrier family 26 member 1)
- SLC27A3 (solute carrier family 27 member 3)
- SOX11 (SRY-box transcription factor 11)
- TIPARP (TCDD inducible poly(ADP-ribose) polymerase)
- TMT1A (thiol methyltransferase 1A)
- UGCG (UDP-glucose ceramide glucosyltransferase)
- UTP14A (UTP14A small subunit processome component)
- VGLL4 (vestigial like family member 4)
- ZKSCAN5 (zinc finger with KRAB and SCAN domains 5)
- ZNF10 (zinc finger protein 10)
- ZNF586 (zinc finger protein 586)
- ZSCAN12 (zinc finger and SCAN domain containing 12)

Down-regulated or lower (44):
ARHGAP32, ATP9A, CALM1, DTNA, ALDH1A2, CEP164, ADIPOR2, GYS1, ADAM28, FLT1, ATP4B, BABAM2, DHX9, HAVCR1, TLCD3A, AKIRIN2-AS1, NALF2, ASMTL, ZNF821, ASAH1, DDR2, CGREF1, AKR1A1, HNRNPH2, ZNF862,
MAP3K4, ATG12, DENR, PPP1R17, CPNE6, DUSP7, FOXG1, CUL4A, CDC23, RPA1, HDGFL3, CHRNB1, ASPH, SNHG20, ARHGAP25, EBP, ATF6, CNOT4, PMAIP1

Gene list: CPC006 LOVO 6H-mw-a1-12-10.0
